# Regulators of  p16/INK4A expression in SEM

Organism: Homo sapiens
Source: BioGRID ORCS
Library: CRISPRn Transcription Factor Targeted Library (Li, 2019) (CRISPRn, knockout, Cas9)
Format: Pool, phenotype screen
Genes scored: 1739
Analysis: MaGeCK
Hit criterion: Score.2 (p-Value) < 0.05 OR Score.4 (p-Value) < 0.05
Study: Zhang Y (2019), PMID 31818950

SEM cell line expressing a p16INK4A-P2A-mCherry reporter was used for screen|Genes with a significant neg score (p<0.05) are positive regulators of p16/INK4A expression, genes with a significant positive score (p<0.05) are negative regulators of p16/INK4A expression

Hits (217):
YY1, DOT1L, TWIST1, PAX5, GTF2B, VEZF1, ZFP64, PAX6, ZBTB1, E4F1, SREBF2, ADNP, SKOR1, CCDC17, PIN1, FOXK1, ZNF891, TFAP4, ZNF26, ZNF316, ZNF410, SPIB, MZF1, USF2, KLF6,
KMT2A, ZNF718, POU2AF1, DRAP1, FOXE1, HOXC9, ZNF230, ZNF557, ZNF700, TAL2, ERG, ZNF831, ZNF830, MEF2C, NFX1, TSHZ2, NR2F1, ZSCAN32, TBX3, ZNF513, FOXI1, ZBTB11, EBF4, FOXD4L6, ZNF277,
ZNF621, ZNF43, SMAD1, BORCS8-MEF2B, PKNOX1, SOX7, ELF2, HOXC5, HMBOX1, NEUROD6, ZFHX3, PHOX2B, JDP2, ZNF655, DMRTA1, FLI1, BCL6, ZNF417, BCL11A, CEBPZ, FOXA2, CTRL00014, KMT2B, POU3F1, SMAD4,
ZNF432, KDM2A, FOXN4, E2F8, SCML4, MYT1L, ZNF300, LTF, PAX2, ZNF595, GATA6, CTRL00089, CREB3L1, E2F6, SOX10, ZNF140, RREB1, NKX2-8, ZNF284, FOXD4L3, TEF, MNT, ANHX, TBPL1, POU5F2,
CTRL00008, NR4A2, CTRL00074, CTRL00007, CTRL00037, CTRL00006, CTRL00093, CTRL00073, CTRL00042, CTRL00056, ELK4, NKX6-1, SOX4, RBAK, ZNF697, CHAMP1, ZKSCAN1, ZNF571, LHX6, ZNF490, SOX6, SP9, CUX1, SATB1, ZEB1,
SNAPC5, AIRE, YBX2, ASCL2, ZNF781, LIN54, TEAD4, FOXO4, BATF, HOXA10, TCF15, ONECUT1, NR1I2, HOXD10, EVX1, HOXC6, ZNF579, ZNF469, TBX22, HLX, ZNF236, TRAFD1, EBF2, PRRX2, ZNF444,
GPBP1, PLSCR1, ZNF7, E2F1, ZNF14, NFKB1, ZKSCAN5, ZBED2, MLXIP, ARID2, TFDP2, CENPX, TPRX1, ZNF598, ALX3, ZNF461, ZNF132, ATF2, ZNF408, NFATC4, ZIC2, ST18, NR1I3, STAT3, SRF,
NKX2-3, NKX2-1, LYL1, CHCHD3, ELK1, HIF3A, NCOA1, TCF21, ZNF217, GFI1, KLF16, RUNX1, NKX1-1, RARG, ZBTB7A, NFIL3, BHLHE22, SOHLH2, FOSL2, SAFB2, KCMF1, ZBTB10, GPBP1L1, ELF1, HHEX,
THAP12, TCF3, CEBPA, E2F3, NKRF, FOXM1, RUNX2, KLF15, SPEN, CREB1, FOXO3, TFDP1, HMX3, TBP, ZBTB14, E2F2, THAP11

Cells: SEM (Lymphoma or Leukaemia Cell Line)
Setup: Timecourse
Phenotype: protein/peptide accumulation
